LJP005 HCC515 24H-HG-5-113-01-1.11
Homo sapiens, Enrichr library LINCS L1000 Chem Pert

Set type: genes differentially expressed after treatment with a drug or compound
Resource: https://clue.io/

Up-regulated or higher (72):
- ABCC3 (ATP binding cassette subfamily C member 3)
- ACTC1 (actin alpha cardiac muscle 1)
- ALCAM (activated leukocyte cell adhesion molecule)
- AOC1 (amine oxidase copper containing 1)
- ASNS (asparagine synthetase (glutamine-hydrolyzing))
- ASPM (assembly factor for spindle microtubules)
- AUTS2 (activator of transcription and developmental regulator AUTS2)
- BST2 (bone marrow stromal cell antigen 2)
- CCNG2 (cyclin G2)
- CDKN1C (cyclin dependent kinase inhibitor 1C)
- CENPE (centromere protein E)
- CHAC1 (ChaC glutathione specific gamma-glutamylcyclotransferase 1)
- CITED2 (Cbp/p300 interacting transactivator with ED-rich tail 2)
- CLC (Charcot-Leyden crystal galectin)
- CLIC4 (CLIC family member 4)
- CRYAB (crystallin alpha B)
- CXCR4 (C-X-C motif chemokine receptor 4)
- DDAH1 (dimethylarginine dimethylaminohydrolase 1)
- DKK1 (dickkopf Wnt signaling pathway inhibitor 1)
- DNAJB4 (DnaJ heat shock protein family (Hsp40) member B4)
- ENO2 (enolase 2)
- FPGS (folylpolyglutamate synthase)
- FZD7 (frizzled class receptor 7)
- GATA2 (GATA binding protein 2)
- GNG5 (G protein subunit gamma 5)
- GNS (glucosamine (N-acetyl)-6-sulfatase)
- GSTM3 (glutathione S-transferase mu 3)
- GTSE1 (G2 and S-phase expressed 1)
- GULP1 (GULP PTB domain containing engulfment adaptor 1)
- H2AC6 (H2A clustered histone 6)
- H2BC21 (H2B clustered histone 21)
- HERC6 (HECT and RLD domain containing E3 ubiquitin protein ligase family member 6)
- HMOX1 (heme oxygenase 1)
- HOXC6 (homeobox C6)
- HSPB8 (heat shock protein family B (small) member 8)
- IFI44L (interferon induced protein 44 like)
- IFI6 (interferon alpha inducible protein 6)
- IFIT1 (interferon induced protein with tetratricopeptide repeats 1)
- IRF7 (interferon regulatory factor 7)
- ISG15 (ISG15 ubiquitin like modifier)
- KCNJ16 (potassium inwardly rectifying channel subfamily J member 16)
- KIF14 (kinesin family member 14)
- KIF20A (kinesin family member 20A)
- LOX (lysyl oxidase)
- LY6E (lymphocyte antigen 6 family member E)
- MAB21L2 (mab-21 like 2)
- MAOA (monoamine oxidase A)
- MMP1 (matrix metallopeptidase 1)
- MMP3 (matrix metallopeptidase 3)
- MX1 (MX dynamin like GTPase 1)
- MXRA8 (matrix remodeling associated 8)
- MYOF (myoferlin)
- NPTX2 (neuronal pentraxin 2)
- OXTR (oxytocin receptor)
- P4HTM (prolyl 4-hydroxylase, transmembrane)
- PAN2 (poly(A) specific ribonuclease subunit PAN2)
- PHACTR2 (phosphatase and actin regulator 2)
- PLCB4 (phospholipase C beta 4)
- PLK1 (polo like kinase 1)
- PLS3 (plastin 3)
- PRG2 (proteoglycan 2, pro eosinophil major basic protein)
- PSRC1 (proline and serine rich coiled-coil 1)
- RBP1 (retinol binding protein 1)
- RHOB (ras homolog family member B)
- SLC38A2 (solute carrier family 38 member 2)
- SLC7A1 (solute carrier family 7 member 1)
- SLC7A11 (solute carrier family 7 member 11)
- STC2 (stanniocalcin 2)
- TGFBR2 (transforming growth factor beta receptor 2)
- TNFRSF11B (TNF receptor superfamily member 11b)
- TSC22D3 (TSC22 domain family member 3)
- UGDH (UDP-glucose 6-dehydrogenase)

Down-regulated or lower (58):
ADRB2, AMIGO2, APOC1, APOC2, APOE, ARL4C, C3, CADM1, CCND2, CFH, CFHR4, CLDN4, CLU, DCTPP1, EDEM1, EFNA1, FABP1, FEZ1, FXYD3, GRB7, HLA-DQA1, HLA-DQB1, HP, IGFBP3, ISOC1,
ITM2C, KRT14, LAPTM4B, MAMLD1, MAN1A1, MYC, OAT, ORM1, PIP, PLAU, PLPPR1, POLR1C, PRPS2, PSMB8, S100A2, S100A7, S100A8, S100A9, SDC1, SERPINA3, SERPINF1, SFN, SIK1, SPON1, ST6GAL1,
TARBP1, TF, TOX3, TPD52, UCP2, UGT2B28, UGT2B4, VSNL1
